# MGS364 Human adult quad type2 diabetes v healthy E-MEXP-2559

Organism: Homo sapiens
Source: Enrichr library SysMyo Muscle Gene Sets
Set type: genes differentially expressed in disease samples or models against controls
Resource: http://sys-myo.rhcloud.com/

Down-regulated or lower (13):
- GADD45B (growth arrest and DNA damage inducible beta)
- HES1 (hes family bHLH transcription factor 1)
- ADRA2C (adrenoceptor alpha 2C)
- FAM78A (family with sequence similarity 78 member A)
- RBM6 (RNA binding motif protein 6)
- MPEG1 (macrophage expressed 1)
- SETBP1 (SET binding protein 1)
- MEGF8 (multiple EGF like domains 8)
- ACIN1 (apoptotic chromatin condensation inducer 1)
- HDLBP (high density lipoprotein binding protein)
- ARRDC4 (arrestin domain containing 4)
- NEB (nebulin)
- MAMDC2 (MAM domain containing 2)

Study: E-MEXP-2559
